TCEAL7
Homo sapiens, Harmonizome dataset CM4AI KOLF21J CRISPRi Gene Perturbation Atlas

transcription elongation factor A (SII)-like 7.  (NCBI Entrez Gene Database, 56849)

Set type: gene perturbation
Association: gene-gene perturbation associations by differential expression of gene A following perturbation of gene B
Measurement: gene expression by RNA-seq

Increased expression (278):
GPR75, TNNI1, OR10A2, DUSP10, PTAFR, BMP8B, FAM90A1, HSD3B7, TNFSF13, SLC23A3, ALPK2, PECAM1, SLC9C2, EPPIN, ZFP57, DNASE1L2, CCDC110, HLF, SLC6A18, ZACN, CARD18, USP26, FAM180B, IZUMO3, PTX3,
BTC, TRIM15, FGL2, TRPV6, CA3, LGALS4, HLA-DPA1, LDHC, MAS1, NR4A2, ARSH, PROM2, BTBD19, PRSS21, GPR78, ALDH1A2, MMRN2, PTGS1, HBZ, COPZ2, ABCG5, RPL3L, USP50, MS4A15, TMEM71,
LCN12, LCN15, KCNIP3, KCNE1, LMNTD1, DLL4, SHE, DCST1, GJA4, PPIAP39, PNLIPRP3, HEY1, DUSP9, RD3, ELOVL3, TMIGD1, ABCC11, PAPOLB, BDKRB2, WNT16, ARMCX5-GPRASP2, REP15, ROPN1B, CLEC10A, FAM13A,
MDFIC2, C20orf204, PEAK3, MEIOSIN, ATP5MGL, TMEM121B, CCDC190, PLPP4, GPRASP3, NSG2, GGTA1, TMOD4, F5, ABCA9, NR1I3, FCER2, AGT, GAPDHS, IL15RA, CAPN14, ACTL10, TMEM229A, NCAN, CPNE9, NKX3-1,
SLC22A11, CYP3A7, ESR1, ABHD15, MROH5, HNF1A, PRG4, PCDHGC3, ASIC3, ASIC4, TMEM119, WNT9B, SHC4, STARD6, OOSP1, OPN5, PLVAP, C17orf107, MAMLD1, HSD17B6, APBB3, FIBIN, CGB5, ENTPD3, HCLS1,
RASGRP3, RUMY3, HPSE2, OR2F1, TMED6, SLC47A2, MYF6, SRRM5, GAGE10, NIM1K, BCL6B, SV2C, FATE1, RTBDN, KLF9, ANKFN1, LAIR1, CDK20, ALS2CL, RGS8, CLEC1A, UFSP1, PCDHAC1, GBX1, EOMES,
SYT5, ZPBP, GOLGA8H, GOLGA8N, CCDC177, SOSTDC1, IP6K3, P2RX1, PRPH, SAMD7, SAMD5, EPHA10, RBM24, LRRC3, DMRT1, TP63, DLX2, PRSS38, GCNT3, PRSS50, SLC28A1, CLCA2, ANGPTL3, IL10RA, SLITRK1,
CLPSL1, PAQR6, TULP2, SLC24A4, GABRG1, APOL1, CCDC166, PTPN7, ALLC, PCDHB4, SULT1C3, IFNK, ITPKA, GCM1, AHSG, ECM1, AOC1, MAGEC3, MYOZ2, DCST2, CHAD, DBX2, OR13A1, NOM1, TENT5C,
ADGRA2, KCNK10, ITGA11, LENG9, HPN, LFNG, C2orf15, CYB5R2, GPC5, GARS1, PDGFRB, TAC3, ADAMTSL4, METAP1, CCDC88B, BTG1, LRRN2, ZNRD2, ARHGEF11, INHA, USO1, CPSF2, SETD3, DLL3, IDH3A,
SMC1A, CDC25C, COMMD7, ARMH1, TSPAN4, DDX50, PPEF1, CSPG4, RYR3, SH2D3A, CATSPERG, C8orf33, LPIN3, EOLA1, LEAP2, MASP1, EMILIN3, STAT4, LAMA4, KCNH1, PRPF3, GDAP1, SAMHD1, UTP15, TMEM68,
RNF4, GINM1, TBCEL, DAZL, RPS15, CALCR, CHID1, EIF3C, HDAC11, ERAL1, RPRML, RABL2A, LSAMP, TNIK, DIP2C, IRAK1, TMEM214, SNTG1, ZNF287, SMIM26, IRS4, A2M, USP5, MMP17, SCFD1,
ZNF414, SIRT2, TAOK1

Decreased expression (120):
- POU3F4 (POU class 3 homeobox 4)
- C1QTNF2 (C1q and TNF related 2)
- FAM107A (family with sequence similarity 107 member A)
- RASA4B (RAS p21 protein activator 4B)
- IL23A (interleukin 23 subunit alpha)
- FBXL4 (F-box and leucine rich repeat protein 4)
- MAP3K19 (mitogen-activated protein kinase kinase kinase 19)
- JSRP1 (junctional sarcoplasmic reticulum protein 1)
- FBP2 (fructose-bisphosphatase 2)
- APCDD1 (APC down-regulated 1)
- EBF4 (EBF transcription factor 4)
- EBF3 (EBF transcription factor 3)
- LCTL (lactase like)
- FPGT (fucose-1-phosphate guanylyltransferase)
- SVEP1 (sushi, von Willebrand factor type A, EGF and pentraxin domain containing 1)
- GPR171 (G protein-coupled receptor 171)
- MPZL2 (myelin protein zero like 2)
- SOX21 (SRY-box transcription factor 21)
- SPTBN5 (spectrin beta, non-erythrocytic 5)
- ADPRH (ADP-ribosylarginine hydrolase)
- NBPF15 (NBPF member 15)
- NDNF (neuron derived neurotrophic factor)
- FAT2 (FAT atypical cadherin 2)
- LRRTM1 (leucine rich repeat transmembrane neuronal 1)
- ZNF70 (zinc finger protein 70)
- CD19 (CD19 molecule)
- C11orf42 (chromosome 11 open reading frame 42)
- MSC (musculin)
- CCDC78 (coiled-coil domain containing 78)
- H2BC12 (H2B clustered histone 12)
- KCNQ4 (potassium voltage-gated channel subfamily Q member 4)
- YY2 (YY2 transcription factor)
- CHADL (chondroadherin like)
- LIPH (lipase H)
- NBPF14 (NBPF member 14)
- ADGRE5 (adhesion G protein-coupled receptor E5)
- RSAD2 (radical S-adenosyl methionine domain containing 2)
- BEAN1 (brain expressed associated with NEDD4 1)
- TF (transferrin)
- CHST1 (carbohydrate sulfotransferase 1)
- RIPPLY3 (ripply transcriptional repressor 3)
- LRRC75B (leucine rich repeat containing 75B)
- TNXB (tenascin XB)
- SEC14L1 (SEC14 like lipid binding 1)
- STX18 (syntaxin 18)
- CHAMP1 (chromosome alignment maintaining phosphoprotein 1)
- BDP1 (BDP1 general transcription factor IIIB subunit)
- HMGB2 (high mobility group box 2)
- AQP5 (aquaporin 5)
- DPEP3 (dipeptidase 3)
- SNRPD3 (small nuclear ribonucleoprotein D3 polypeptide)
- SNX14 (sorting nexin 14)
- CHD1L (chromodomain helicase DNA binding protein 1 like)
- PCIF1 (phosphorylated CTD interacting factor 1)
- MORN2 (MORN repeat containing 2)
- CSNK2A1 (casein kinase 2 alpha 1)
- SLC24A1 (solute carrier family 24 member 1)
- MFSD2A (MFSD2 lysolipid transporter A, lysophospholipid)
- ZFP36L1 (ZFP36 like 1 zinc finger CCCH-type)
- CACNA1I (calcium voltage-gated channel subunit alpha1 I)
- CDC42EP1 (CDC42 effector protein 1)
- DNAJB2 (DnaJ heat shock protein family (Hsp40) member B2)
- TRIM69 (tripartite motif containing 69)
- ACTL6B (actin like 6B)
- CYC1 (cytochrome c1)
- HSPA1A (heat shock protein family A (Hsp70) member 1A)
- ZNF891 (zinc finger protein 891)
- ADCK5 (aarF domain containing kinase 5)
- ALDH1L1 (aldehyde dehydrogenase 1 family member L1)
- LPAR3 (lysophosphatidic acid receptor 3)
- CSE1L (chromosome segregation 1 like)
- MED26 (mediator complex subunit 26)
- SHB (SH2 domain containing adaptor protein B)
- KCTD19 (potassium channel tetramerization domain containing 19)
- MBTD1 (mbt domain containing 1)
- UGDH (UDP-glucose 6-dehydrogenase)
- SEC31A (SEC31 homolog A, COPII component)
- PPP5C (protein phosphatase 5 catalytic subunit)
- ACTR1A (actin related protein 1A)
- DHX37 (DEAH-box helicase 37)
- NANOGP8 (Nanog homeobox retrogene P8)
- CDK2 (cyclin dependent kinase 2)
- PLCXD1 (phosphatidylinositol specific phospholipase C X domain containing 1)
- MARCKS (myristoylated alanine rich protein kinase C substrate)
- PPIC (peptidylprolyl isomerase C)
- PRICKLE3 (prickle planar cell polarity protein 3)
- DUSP6 (dual specificity phosphatase 6)
- IDE (insulin degrading enzyme)
- SRPK1 (SRSF protein kinase 1)
- SREK1IP1 (SREK1 interacting protein 1)
- VCPKMT (valosin containing protein lysine methyltransferase)
- GTF3C6 (general transcription factor IIIC subunit 6)
- ZNF296 (zinc finger protein 296)
- GPR63 (G protein-coupled receptor 63)
- MBNL3 (muscleblind like splicing regulator 3)
- COBLL1 (cordon-bleu WH2 repeat protein like 1)
- RAD50 (RAD50 double strand break repair protein)
- RYR1 (ryanodine receptor 1)
- FAM219B (family with sequence similarity 219 member B)
- POLL (DNA polymerase lambda)
- S100A16 (S100 calcium binding protein A16)
- ZNF169 (zinc finger protein 169)
- SPPL2A (signal peptide peptidase like 2A)
- MRPL45 (mitochondrial ribosomal protein L45)
- ADAM22 (ADAM metallopeptidase domain 22)
- RIMKLA (ribosomal modification protein rimK like family member A)
- ZBTB39 (zinc finger and BTB domain containing 39)
- EXOSC9 (exosome component 9)
- ATRAID (all-trans retinoic acid induced differentiation factor)
- GPHRB (golgi pH regulator B)
- LRP12 (LDL receptor related protein 12)
- CFAP251 (cilia and flagella associated protein 251)
- YPEL2 (yippee like 2)
- HMBOX1 (homeobox containing 1)
- TFPI2 (tissue factor pathway inhibitor 2)
- SPATA2L (spermatogenesis associated 2 like)
- TMSB15A (thymosin beta 15A)
- H4C8 (H4 clustered histone 8)
- COL21A1 (collagen type XXI alpha 1 chain)
- SDHAF4 (succinate dehydrogenase complex assembly factor 4)
